Cebpa KO mouse GSE61468 sample 1476
Mus musculus, Enrichr library Gene Perturbations from GEO

Study: GSE61468
Set type: genes differentially expressed after knockdown, knockout, mutation or overexpression of the named gene
Resource: http://www.ncbi.nlm.nih.gov/geo/

Up-regulated or higher (283):
Parm1 Wdr45b Usp22 Il1rl1 Arhgap12 Relb Rigi Dntt Plekho2 Clec2i Cdc14a Zfhx3 Eif2s3y Zfp711 Ier2 Rtp4 Ccnl1 Fosb Ier5 Dusp10 Samd9l Ccl5 Clec4e Pde3b Egr1
Arhgap6 Nlrc3 Il2rg Ptms Lat2 Slc7a8 Diaph1 Sytl4 Ing2 Gzmb Or10x1 Sdc2 Gna14 Dnajb1 Insl6 Apol7b Mex3a Arhgap18 Snord14e Ctla2a Capn5 D130062J21Rik 4930486L24Rik Crebrf Ppp1r15a Cmah
St8sia6 Cpa3 Tuba8 Adgrl2 Fbxo33 Erbin Peli1 Dusp6 Chl1 Dusp16 Cebpg Or2y11 Xlr4c Myo10 Gm8221 Scin Pde4b Cd96 Dnajb4 Kdm5d H2-Q8 H2-K2 Cxcl2 Arpp21 Pim2
Tpm1 Maff Aff3 P2ry10 Rab37 Slc22a3 Gimap9 Mpl Gm10644 Arl5b Zeb1 Pitpnc1 Rnf180 Itm2a Mir19b-1 Cytip Fgf3 Klf10 Dkkl1 Trp53inp1 Septin1 Zfp36l1 Gch1 Gm3636 Nfkbia
Lpcat2 Inpp4b Oas2 Pdgfrb Angpt1 H2-Q6 Fam110c Atf3 Kdm6b Pim1 Plxdc2 Nfkbiz Lag3 Mir1a-2 Hivep2 Ccdc125 Rgs1 Tnfaip3 Clnk Eid3 Rnf19a Xcl1 Dnajc6 Map2k3 Gadd45b
Hbb-bt Cish Rnf125 Ctxn1 Bhlhe40 Eya2 9030619P08Rik Als2 Marcksl1 Hmga2 Cd69 Nfat5 Cyp2r1 Sipa1l1 Or10x4 Smim3 Ctla2b Mir17 Trgv2 Ctsw Uty Slamf1 Rora Xrcc5 Zfp36
Kdm5a Gm614 Sertad1 Zbtb10 Sh2d1b1 Selenop Tnfrsf12a Mir18 Mfsd2b Junb Ddah2 Cyp11a1 Pcdh7 Slc14a1 Jup Thsd1 Fnbp1l Mir20a Slc18a2 Arhgap10 Rabgef1 Cabyr Cysltr2 Mcoln3 Plscr1
Stk17b S1pr1 Anxa4 Meis1 Lilrb4b Srgap3 Aff4 Il1r2 Gm10551 Rab5a Asb14 Plk2 Mapk6 Nfkbie Pdk2 Trgv1 Mafk Upp1 Klf6 H2-Ob Tgtp1 Il2rb Zfp831 Hemgn Plcg1
Adam30 Bcor Lilrb4a Trgv6 Pglyrp2 Id3 Rbpms2 Zfpm1 Btg1 Spns2 Zfp622 Zcwpw1 Hspa1b Gnb4 Tox Lat Nol4l Cxcl10 Tnik Klrb1b Dok2 Mdga1 Marcks H2-Q5 Egr2
Dpp4 Dapk1 H1f2 Phlda1 Robo3 Calcrl Capn2 Il18r1 Csrnp1 Saxo5 Gramd1a Serpini1 F2r Avl9 Cd244a Hes1 Per1 Gimap5 Fyb1 Rel Klk1b22 Lck Dusp4 Rnf19b Qrfp
Osbpl1a Prkcq Entrep3 Svil Trim13 Gem Mycn Gvin-ps6 Prkca Gimap1 Cd72 Gzmc Slc15a2 Jund Ddx3y Smad7 Mctp2 Hbb-b1 Skil Plk3 Nrgn Lax1 Rasgef1b Cd7 Bclaf3
Btg2 Ccng2 Gm5111 Gimap6 Jun Bcl3 Tcf7

Down-regulated or lower (317):
4933409K07Rik, Abca9, Abcb1b, Abcd2, Adss1, Ahsp, Aif1, Ak4, Alas1, Anxa1, Anxa2, Anxa3, Ap3s1, Apba1, App, Arhgap31, Arid3a, Arl11, Arsb, Asns, Atp1a3, Atp8b4, Atrnl1, B3gnt8, B4galt4,
Bace1, BC021614, Bcl2, Bex4, Bhlha15, Bphl, C1galt1c1, C1qtnf12, C3, Camsap2, Card9, Cask, Casp1, Ccl3, Ccl6, Ccl9, Ccr2, Cd14, Cd300lb, Cd53, Cd68, Cd74, Cds1, Cebpa, Cebpd,
Ces2g, Cfp, Chdh, Ckap4, Clca1, Cldn13, Clec12a, Clec5a, Clec7a, Clec9a, Coro7, Csf1r, Csf2rb, Csf3r, Cst3, Ctsg, Ctsh, Ctss, Ctsz, Cx3cr1, Cxcr2, Cxcr4, Cybb, Cyp39a1, Depdc7,
Dglucy, Dhcr24, Dhrs7, Diaph2, Dio2, Dram1, Dusp22, Dusp7, Egln3, Lbp, Elane, Emb, Epha7, Ercc6l, Ermap, Evi5, F13a1, Far2, Fbp1, Fcer1a, Fcgr2b, Fkbp11, Fkbp1b, Flnb, Flt3,
Fndc3b, G6pdx, Galnt3, Gapt, Gatm, Gbp3, Gdf3, Gja1, Gm2237, Gm5424, Gm5431, Gpc3, Gpc4, Gpr160, Gpr183, Gpr65, Gria3, Gspt2, Gstm1, Guca1a, Gsr, Gypa, H2-Aa, Hdc, Hexa,
Hk3, Hp, Hpse, Hyou1, I830077J02Rik, Idh1, Ifi205, Ifi209, Ifi30, Ifitm6, Ifitm7, Ifngr2, Igkv6-15, Igsf6, Il31ra, Il6ra, Il6st, Irf8, Itga1, Jaml, Kcnip3, Kcnj2, Klrb1f, Kmo, Lcn2,
Lgals1, Lmo4, Lonrf3, Ly6c1, Ly86, Lyz2, Macir, Man1c1, Maoa, Mapkapk3, Mboat2, Mcpt8, Mefv, Hgf, Met, Mgst1, Mgst2, Mier3, Milr1, Mir223, Mmp19, Mmp8, Mpeg1, Mpo, Mrgpra2a, Ms4a2,
Ms4a3, Ms4a4c, Ms4a6b, Ms4a6c, Msrb1, Mt1, Mt2, Mtus1, Mydgf, Myo1f, Ncf1, Ncln, Nfam1, Nfil3, Nod1, Nrg1, Nrg4, Nrp1, Nuak2, Nucb2, Nxpe2, Otulinl, Papss2, Parp8, Pars2,
Pcp4l1, Pdia5, Pdia6, Pfkp, Pgam1, Pglyrp1, Phldb2, Pik3c2a, Pklr, Plbd1, Pld4, Plod3, Pmaip1, Pou2f2, Pram1, Prg2, Prss34, Prss3b, Prss57, Prtn3, Ptgs2, Pxylp1, Pycr1, Rab27a, Rab44,
Rab7b, Rasgrp2, Rbm47, Rhag, Rhd, Rassf4, Riox2, Rnase12, Rnd3, Rogdi, Rps6ka2, S100a6, S100a8, S100a9, S1pr3, Scnn1a, Scpep1, Sdf2l1, Sele, Selenom, Selp, Sema4a, Septin10, Serpinb10, Serpinf1,
Sgk3, Sgpl1, Sigmar1, Sirpa, Slc16a1, Slc22a4, Gda, Slc25a21, Slc38a5, Slc40a1, Slc49a4, Slc8b1, Slfn2, Slpi, Snora73b, Soat1, Xdh, Sorl1, Sphk1, Sqor, Srm, Ssx2ip, St8sia4, Stom, Ston2,
Tacstd2, Tagap, Tent5a, Tfec, Tgfbi, Themis2, Tifa, Tifab, Timm10, Tlcd4, Tlr1, Tmed3, Tmem109, Tmem119, Tmem150b, Tmem229b, Tmem243, Tmem50b, Tmem97, Tnfaip1, Tnfrsf14, Tnfrsf1a, Tnfrsf1b, Tor3a, Tpd52,
Tpm4, Trem1, Trem3, Trib1, Tspan2, Tspan8, Ube2w, Unc93b1, Vav3, Vit, Vps13c, Vsir, Wfdc17, Xist, Zeb2os, Zfp516
